Saquinavir_Hs 766T
Homo sapiens, Harmonizome dataset Tahoe Therapeutics Tahoe 100M Perturbation Atlas

Saquinavir perturbation in Hs 766T cell line (Tahoe Therapeutics)

Set type: drug perturbation
Association: gene-drug perturbation associations by differential expression of gene following drug perturbation
Measurement: gene expression by RNA-seq

Increased expression (100):
TIMP3, MTSS1, MEF2A, NFATC2, LMO7, HLA-E, TPT1, PDE4D, MYOF, CD55, RAI14, ANXA1, ZEB1, NDRG1, ST3GAL6, PHLDB2, TRIO, ESYT2, PGK1, PJA2, PALM2AKAP2, ATP1B1, KCNK1, LRRFIP1, B2M,
SEC31A, DDX60L, AFF4, PTK2, NAMPT, CELSR1, ITCH, EXT1, EMP1, NAP1L1, EZR, LAMC1, CD44, BNIP3L, EFNA5, P4HA1, DYRK1A, PTPN1, FAM107B, LDHA, UBC, BZW1, DOK5, SPAG9, MINDY2,
KCTD12, CNTNAP3, CD9, ZFAND3, PRRC1, SMYD3, SBF2, PICALM, ACBD3, JMJD1C, UBE2H, SOD2, RPS6KA3, DAAM1, PPFIBP1, AKAP9, DUSP6, STAT3, NF1, DPYD, PARP14, SGMS2, ANKHD1, FAM114A1, ENO1,
ABL2, NEK7, STAT1, IGF2BP2, NFAT5, GOLGB1, TAX1BP1, LAMC2, CALU, CAMK1D, TJP1, LDAF1, MYADM, MBNL2, ADAR, OXR1, KIAA1217, ZCCHC7, COG5, TMEM245, LRRC8C, CSNK1A1, PTPN13, MT1E, FSD1L

Decreased expression (100):
- GAPDH (glyceraldehyde-3-phosphate dehydrogenase)
- TMSB10 (thymosin beta 10)
- RPS21 (ribosomal protein S21)
- POTEF (POTE ankyrin domain family member F)
- RPLP2 (ribosomal protein lateral stalk subunit P2)
- PLAT (plasminogen activator, tissue type)
- MT2A (metallothionein 2A)
- GPRC5A (G protein-coupled receptor class C group 5 member A)
- S100A2 (S100 calcium binding protein A2)
- RPS19 (ribosomal protein S19)
- GNAS (GNAS complex locus)
- RPL37A (ribosomal protein L37a)
- RPS23 (ribosomal protein S23)
- PODXL (podocalyxin like)
- PRELID2 (PRELI domain containing 2)
- RPLP1 (ribosomal protein lateral stalk subunit P1)
- IFITM3 (interferon induced transmembrane protein 3)
- RPL36 (ribosomal protein L36)
- LAMA5 (laminin subunit alpha 5)
- ALDH3A1 (aldehyde dehydrogenase 3 family member A1)
- RPL17-C18orf32 (RPL17-C18orf32 readthrough)
- PKM (pyruvate kinase M1/2)
- ANO1 (anoctamin 1)
- KRT17 (keratin 17)
- RPL28 (ribosomal protein L28)
- DOCK5 (dedicator of cytokinesis 5)
- YWHAB (tyrosine 3-monooxygenase/tryptophan 5-monooxygenase activation protein beta)
- CLIC4 (CLIC family member 4)
- ANLN (anillin, actin binding protein)
- ADIRF (adipogenesis regulatory factor)
- BCL2L1 (BCL2 like 1)
- HSP90AA1 (heat shock protein 90 alpha family class A member 1)
- IER3 (immediate early response 3)
- RPL9 (ribosomal protein L9)
- RPL35 (ribosomal protein L35)
- PTMA (prothymosin alpha)
- SH3BGRL3 (SH3 domain binding glutamate rich protein like 3)
- MYH9 (myosin heavy chain 9)
- ATP2B4 (ATPase plasma membrane Ca2+ transporting 4)
- CDKN2A (cyclin dependent kinase inhibitor 2A)
- CNRIP1 (cannabinoid receptor interacting protein 1)
- RPS6 (ribosomal protein S6)
- RPL8 (ribosomal protein L8)
- IGF2 (insulin like growth factor 2)
- JAG1 (jagged canonical Notch ligand 1)
- SOX13 (SRY-box transcription factor 13)
- NUCKS1 (nuclear casein kinase and cyclin dependent kinase substrate 1)
- SULF2 (sulfatase 2)
- INTS6 (integrator complex subunit 6)
- RPL19 (ribosomal protein L19)
- ACTN4 (actinin alpha 4)
- SLC25A5 (solute carrier family 25 member 5)
- S100A6 (S100 calcium binding protein A6)
- VCL (vinculin)
- FOSL1 (FOS like 1, AP-1 transcription factor subunit)
- RPL35A (ribosomal protein L35a)
- ASPH (aspartate beta-hydroxylase)
- IFIT2 (interferon induced protein with tetratricopeptide repeats 2)
- SLC38A2 (solute carrier family 38 member 2)
- ID1 (inhibitor of DNA binding 1)
- AHNAK (AHNAK nucleoprotein)
- EFHD2 (EF-hand domain family member D2)
- RPL32 (ribosomal protein L32)
- HIVEP3 (HIVEP zinc finger 3)
- RPS15 (ribosomal protein S15)
- ASAP1 (ArfGAP with SH3 domain, ankyrin repeat and PH domain 1)
- PLEC (plectin)
- MT1G (metallothionein 1G)
- TM4SF1 (transmembrane 4 L six family member 1)
- ISG15 (ISG15 ubiquitin like modifier)
- HNRNPH1 (heterogeneous nuclear ribonucleoprotein H1)
- TOP2A (DNA topoisomerase II alpha)
- S100A10 (S100 calcium binding protein A10)
- EPHA2 (EPH receptor A2)
- IGFBP4 (insulin like growth factor binding protein 4)
- SULF1 (sulfatase 1)
- TIMP1 (TIMP metallopeptidase inhibitor 1)
- SRRM2 (serine/arginine repetitive matrix 2)
- S100A9 (S100 calcium binding protein A9)
- SLCO4A1 (solute carrier organic anion transporter family member 4A1)
- MUC5AC (mucin 5AC, oligomeric mucus/gel-forming)
- UQCRQ (ubiquinol-cytochrome c reductase complex III subunit VII)
- RPS27 (ribosomal protein S27)
- SEC61G (SEC61 translocon subunit gamma)
- EIF2S2 (eukaryotic translation initiation factor 2 subunit beta)
- CDK6 (cyclin dependent kinase 6)
- PRDX1 (peroxiredoxin 1)
- RPL23 (ribosomal protein L23)
- GUK1 (guanylate kinase 1)
- CCDC34 (coiled-coil domain containing 34)
- ADAMTS1 (ADAM metallopeptidase with thrombospondin type 1 motif 1)
- EIF4G2 (eukaryotic translation initiation factor 4 gamma 2)
- RSF1 (remodeling and spacing factor 1)
- KRT8 (keratin 8)
- HMGA2 (high mobility group AT-hook 2)
- POLR2A (RNA polymerase II subunit A)
- TMTC2 (transmembrane O-mannosyltransferase targeting cadherins 2)
- DDAH1 (dimethylarginine dimethylaminohydrolase 1)
- TOP1 (DNA topoisomerase I)
- ANKRD12 (ankyrin repeat domain 12)
